Organism: Homo sapiens
Source: Harmonizome dataset Tahoe Therapeutics Tahoe 100M Perturbation Atlas
Set type: drug perturbation
Association: gene-drug perturbation associations by differential expression of gene following drug perturbation
Measurement: gene expression by RNA-seq

Increased expression (100):
- NRG1 (neuregulin 1)
- AKAP12 (A-kinase anchoring protein 12)
- EXT1 (exostosin glycosyltransferase 1)
- LSAMP (limbic system associated membrane protein)
- NALF1 (NALCN channel auxiliary factor 1)
- PLPP1 (phospholipid phosphatase 1)
- FMN1 (formin 1)
- VCL (vinculin)
- ANTXR1 (ANTXR cell adhesion molecule 1)
- KLHL13 (kelch like family member 13)
- PDE4D (phosphodiesterase 4D)
- PRKCA (protein kinase C alpha)
- FRMD4A (FERM domain containing 4A)
- BPTF (bromodomain PHD finger transcription factor)
- NFAT5 (nuclear factor of activated T cells 5)
- STAT3 (signal transducer and activator of transcription 3)
- THSD4 (thrombospondin type 1 domain containing 4)
- HSP90B1 (heat shock protein 90 beta family member 1)
- TAS2R14 (taste 2 receptor member 14)
- GLCCI1 (glucocorticoid induced 1)
- RNF213 (ring finger protein 213)
- VMP1 (vacuole membrane protein 1)
- NPAS2 (neuronal PAS domain protein 2)
- FNDC3B (fibronectin type III domain containing 3B)
- ZBTB20 (zinc finger and BTB domain containing 20)
- SIK2 (salt inducible kinase 2)
- ZSWIM6 (zinc finger SWIM-type containing 6)
- PLEKHA5 (pleckstrin homology domain containing A5)
- NKD1 (NKD inhibitor of Wnt signaling pathway 1)
- CANX (calnexin)
- EXOC4 (exocyst complex component 4)
- SMURF2 (SMAD specific E3 ubiquitin protein ligase 2)
- FHIT (fragile histidine triad diadenosine triphosphatase)
- EFNA5 (ephrin A5)
- PARP14 (poly(ADP-ribose) polymerase family member 14)
- FNDC3A (fibronectin type III domain containing 3A)
- FAM107B (family with sequence similarity 107 member B)
- MACF1 (microtubule actin crosslinking factor 1)
- CDH13 (cadherin 13)
- LIMCH1 (LIM and calponin homology domains 1)
- CUX1 (cut like homeobox 1)
- LPP (LIM domain containing preferred translocation partner in lipoma)
- LGR5 (leucine rich repeat containing G protein-coupled receptor 5)
- RIGI (RNA sensor RIG-I)
- CPED1 (cadherin like and PC-esterase domain containing 1)
- PDE10A (phosphodiesterase 10A)
- RABGAP1L (RAB GTPase activating protein 1 like)
- PDLIM5 (PDZ and LIM domain 5)
- HIP1 (huntingtin interacting protein 1)
- HSPA5 (heat shock protein family A (Hsp70) member 5)
- VPS13B (vacuolar protein sorting 13 homolog B)
- TEAD1 (TEA domain transcription factor 1)
- PARD3 (par-3 family cell polarity regulator)
- KCTD16 (potassium channel tetramerization domain containing 16)
- TLE4 (TLE family member 4, transcriptional corepressor)
- WDFY3 (WD repeat and FYVE domain containing 3)
- GPC5 (glypican 5)
- RAD51B (RAD51 paralog B)
- ROBO2 (roundabout guidance receptor 2)
- AGAP1 (ArfGAP with GTPase domain, ankyrin repeat and PH domain 1)
- MED13 (mediator complex subunit 13)
- MAN1A1 (mannosidase alpha class 1A member 1)
- INTS6 (integrator complex subunit 6)
- UBR5 (ubiquitin protein ligase E3 component n-recognin 5)
- ITGA2 (integrin subunit alpha 2)
- ASPH (aspartate beta-hydroxylase)
- CD55 (CD55 molecule (Cromer blood group))
- RBM20 (RNA binding motif protein 20)
- STAT1 (signal transducer and activator of transcription 1)
- MAPK10 (mitogen-activated protein kinase 10)
- IMMP2L (inner mitochondrial membrane peptidase subunit 2)
- ST6GALNAC3 (ST6 N-acetylgalactosaminide alpha-2,6-sialyltransferase 3)
- NF1 (neurofibromin 1)
- EIF4G3 (eukaryotic translation initiation factor 4 gamma 3)
- SMG6 (SMG6 nonsense mediated mRNA decay factor)
- PHF3 (PHD finger protein 3)
- SDK1 (sidekick cell adhesion molecule 1)
- GOLGB1 (golgin B1)
- BCAS3 (BCAS3 microtubule associated cell migration factor)
- SLC2A3 (solute carrier family 2 member 3)
- GPBP1 (GC-rich promoter binding protein 1)
- SENP6 (SUMO specific peptidase 6)
- MSI2 (musashi RNA binding protein 2)
- COL4A6 (collagen type IV alpha 6 chain)
- MX2 (MX dynamin like GTPase 2)
- SKIL (SKI like proto-oncogene)
- MBD5 (methyl-CpG binding domain protein 5)
- IGFBP5 (insulin like growth factor binding protein 5)
- FBXO11 (F-box protein 11)
- CAMK1D (calcium/calmodulin dependent protein kinase ID)
- TBC1D22A (TBC1 domain family member 22A)
- SP100 (SP100 nuclear body protein)
- PDSS2 (decaprenyl diphosphate synthase subunit 2)
- CEMIP2 (cell migration inducing hyaluronidase 2)
- PACS1 (phosphofurin acidic cluster sorting protein 1)
- ERRFI1 (ERBB receptor feedback inhibitor 1)
- STK38L (serine/threonine kinase 38 like)
- GREM2 (gremlin 2, DAN family BMP antagonist)
- EIF2AK2 (eukaryotic translation initiation factor 2 alpha kinase 2)
- FAM193A (family with sequence similarity 193 member A)

Decreased expression (100):
IGF2, DDX1, GAPDH, PTMA, RPL23, RPL19, VIM, MAP1B, RPS6, TOP2A, TMSB10, RPL34, NDRG1, RPS24, RPLP1, COL1A1, ACTG1, PKM, NUCKS1, EIF1, RPL35A, TRIB2, NCAM2, GNAS, SCN9A,
B2M, RPS21, MORF4L2, PABPC1, NME2, RPS19, SPARC, RPL12, PFN1, RPS29, TENT5A, EIF4A1, CD36, POTEF, SCD, RPL31, LCORL, HAND2, TOB1, WAC, NFIX, S100A6, RPL17-C18orf32, B3GALT1, RPS27,
KDM3A, VEGFA, RPS15, RPL7A, S100A9, ZFP36L1, RPL27, TPI1, PCDH9, FAM13A, DPH6, ACBD3, MARCKS, LDHB, FTL, CCNL1, VDAC1, RPS13, FNBP1, PRPF8, HSP90AA1, RPS2, RPL32, MKI67, WDR45B,
CDC27, RSL1D1, JPT1, RPLP0, TOMM20, MDK, PHLDA1, AP3B1, BNIP3L, CNOT2, EYA1, SLC38A2, RPS25, WSB1, ATN1, HLA-A, WBP11, PPP2R5E, HMGA1, PRR11, PCNX1, SOS1, RFC3, NPEPPS, RPS5

Gene list: Sinomenine_CHP-212
Sinomenine perturbation in CHP-212 cell line (Tahoe Therapeutics)
